Gene list: Cholic Acid-1402 mg/kg in Water-Rat-Liver-3d
Species: Rattus norvegicus
Database: Enrichr library DrugMatrix
Set type: genes differentially expressed in rat or human cells and tissues after a compound
Resource: https://ntp.niehs.nih.gov/drugmatrix/

Up-regulated or higher (296):
Txndc15, Ppfibp1, Ttn, Plbd2, Gldc, Maob, Rpl10, Ldhal1, Bri3, Calm2, Atp1b1, Nipsnap1, Masp2, Cdv3l1, Plpp2, Cpn1, Myo1b, Shmt2, Srd5a1, Timm23, Cd14, Wdr12, Zfp189, Phb2, Slc6a13,
Nek6, Ppan, Abcc2, Psme1, Egln1, Dlat, Mpnd, Asgr1, Tubb4b, Rraga, Prdx4, Hp, Gck, Cnppd1, Nr0b2, Itpa, Rack1, Lamp1, Npepl1, Slc22a18, Slc16a1, Tmem176a, Uso1, RGD1563521, Sqor,
Cpq, Acta2, Slc25a25, Afg3l2, Clk4, Ugdh, Ak4, Ywhah, Atp5mc2, Babam2, Polg2, Cdh17, Btbd1, Sccpdh, Ndufb10, Urod, Cpb2, Htra1, Lcat, Ube2g2, C9h2orf69, G6pc1, Pkp2, Hnrnpm, Tcp1,
Stk10, Upb1, Psmc2, Adamtsl4, Mfsd2a, Nedd4l, Cyp17a1, Spp2, Nupr1, Apoa5, Kcna2, Vdac2, Stat3, Tgoln2, Uba2, Baz1a, Tmed9, Mat1a, Mpc1, Scarb1, Vps25, Serpina3n, Tuba1b, Myh9, Prelid1,
Gstt3, Cdkn1a, Btg2, Ppp2ca, Prps1, Ugt2b15, Hnrnpk, Cxcl1, Slc38a2, Emc3, Comt, Ntmt1, RGD1564906, Zfp354a, Samm50, Serp1, Mapk6, Ndufa5, Bckdhb, Nop58, Mrps31, Gar1, Slc3a2, Pemt, Rnf139,
Mtss1, Cfi, Abcb6, Dus1l, Sumo3, Snx5, Ftcd, Slc22a7, Ldha, Fgf9, Nr1i2, Rab17, Tsku, Ctsc, H1f0, Acy1, Guk1, Serpind1, Rbm8a, Aspg, Ephx1, Minpp1, Il6r, Rps6, Fth1,
Nherf1, Ndufs7, Apoa1, Akr1a1, Sdcbp, Akr1d1, Pdk2, Rps15, Nedd8, Pttg1ip, Zdhhc16, Mgat1, Gpat4, Rpl12, Dsp, Acsl3, Col4a1, Wbp1l, Cyp2c22, Azgp1, Igfbp2, Cd63, Emc10, Cldn3, Slc10a1,
Pon1, Ube2b, Alad, Zfp260, Adtrp, RGD1561181, Ap2m1, Nrbp2, Rps8, Sephs2, Cops4, Nudt4, Fam76a, Eif2b4, Fads2, Hypk, Parp16, Hsd17b6, Cyp2c11, Acaa2, C1qbp, Etf1, Pigu, Slc2a2, Tram1,
Serpina10, Sds, Rnf10, Gars1, Dusp3, Serpina11, Tmem97, Mrfap1, Fmo3, Lurap1l, Tprg1l, Pcsk6, Rpl6, Chka, Use1, Psmb10, Tat, Slc25a3, Cth, Osbpl9, Atp6ap2, Acox2, Klf9, Plrg1, Hacd2,
Itih3, Rrp7a, Clec4f, Copa, Hadh, Cyp3a18, Golga7, Pdia5, Npm1, Abcb11, Enc1, Rps19, Ctsf, Cox5a, Pgam1, Ca3, Atad3a, Timm13, Mbl1, Eif5, Mtarc1, Eif4a1, Gsta2, Ivns1abp, Tnfrsf12a,
Mrps23, Cbfb, Psmb7, Armcx3, F5, Snx3, Herpud1, Gckr, Vmp1, Apoe, Il1rap, Cycs, Nsun2, Ttc19, Nek7, Spcs3, Gstm1, Pdlim1, Anapc2, Dcxr, Macroh2a1, Zfand6, Mrpl17, Mtarc2, Pxmp4,
Cnot9, Serf2, Fbxw5, Plg, Rab11a, Arl8b, Abca8a, Mif, Rpsa, Gda, Mgat4b, Ahcy, Ctsl, Srsf5, Lrp11, Pnpla2, Cops6, Fbp1, Pck1, Retreg1, Kti12

Down-regulated or lower (304):
Echs1, Ephx2, Slc22a1, Mal2, Ethe1, Baat, Smim14, Cideb, Mrps24, Sdhd, Ywhag, Txn1, Vkorc1, Alas2, Pyroxd2, Msrb1, Nrep, Irf9, Sod2, Gjb1, Manf, Selenop, Bach1, Psma2, Rcl1,
Ndufb5, Nit1, Cyp2e1, Ebp, Pxmp2, Gdi2, Tm4sf4, G0s2, Ip6k1, Hal, Cdo1, Lamtor2, Avpr1a, Mgst1, Akr1c14, Cyp2c6, Zfp36l1, Ctdsp1, Rdh11, Gc, Rab38, Kdelr2, Nptxr, Atp5f1c, Fmo1,
Slco2b1, Fmo5, C9, Asgr2, Sdf4, C1s, Hsbp1, Tacr1, Gys2, Hibadh, Rida, Prph, Lrp1, Amacr, Washc3, Smad5, Stmp1, Arf4, Clpx, Fbxo9, Ugp2, Acadl, Hprt1, Hspa8, Ccl6,
Acsl1, Nsdhl, Clp1, Fkbp11, Cyp1a2, Crem, Dio1, Orm1, Acp2, Csad, Pfkfb1, Cdh1, Ei24, Vps29, Alb, C3, Tpt1, Tmem256, Cyp3a23-3a1, Hhex, Arhgef19, Ppp1r3c, Sdhb, Amfr, Stac3,
Cp, Bkgd, Churc1, Gucy1b2, Mrpl18, Scp2, Phlda3, Rpl18, Psmg1, Abhd14b, Fabp7, Zfyve21, RGD1565157, Oas1k, Igfbp3, Tspan31, Acaa1b, Icam1, Ndufb11, Snw1, Trap1, Sgta, Ibsp, Lman1, Srsf11,
Eci3, Slc25a30, Retsat, Id3, Cpeb4, Agt, Pon2, Cops9, Tsc22d1, Hand1, Pdia4, Adh1c, Cxcl12, Atp5po, Rdh16, Mrpl41, Mlycd, Gk, Glul, Mgat3, Cd302, Helz2, Agl, Nlgn2, Secisbp2l,
Hspa5, Psma5, Nr1h4, Itih4, Nr1h3, Stat2, Oaf, Ssna1, Sdf2l1, Tbca, Dnase1l3, Nfe2l2, Ang, Cyb5a, LOC120102456, Slc38a3, Rhot1, Kank1, Pdia3, Nfib, Creg1, LOC120101643, Hsd17b2, Plac8, Cxxc5,
Bet1, Nudt7, Cdc50a, Smpd1, Aldh3a2, Calm3, Rps11, C4bpb, Aox1, Canx, LOC100910973, Ndufb8, Eef1b2, Inhbe, Glod5, Gne, Mterf4, Isca2, Ubl4a, Gnpnat1, Banf1, Atp5f1a, Usp18, Cdip1, Tmem205,
Ca5a, Uqcrc2, Map4k3, Pts, Rab29, Sult1a1, Dhrs1, Creld2, Tst, Plau, Adora3, Popdc2, Hacl1, Gamt, Serpina3c, Apoa2, Slc19a2, Fetub, Prkd3, Srrm2, Ddc, Rnf114, Notch2, Selenow, Fahd1,
Atp5mc1, Tmt1a, Rb1, Hao2, Dpys, Apcs, Tmbim6, Marchf6, Csrp1, Dpyd, Decr1, Mvk, R3hdm2, Mrps35, Map2k5, Inmt, Rps20, Idi1, Mcee, Snrnp27, Gsta3, Kdelr1, Aadac, Gabarap, Lhpp,
Cavin3, Timm10, Rcbtb2, Galnt11, Hmgcs1, Mrpl15, SULT1C1, Echdc2, Sert1, Rps17, Lgals8, Snrpel1, Slc25a20, Sdc2, Enpep, C2, Sc5d, Reep6, Mag, Cd74, Eif2s2, Sult2a1, Rarres2, Rnase4, Osgin1,
Arg1, Gsap, Hrg, Zfp598, Slc40a1, Vegfa, Sparc, Cyp2a2, Abcc6, St3gal6, Papss2, Dhrs3, Pnp, Hadhb, Auh, Vtn, Polr2i, Msmo1, Pabir1, Aldh6a1, Gbe1, Atp5pb, Esd, Pfdn5, Acly,
Hmga2, Atp6v0b, HSD3B, Rbp1
